LJP007 HT29 24H-dasatinib-10
Homo sapiens, Enrichr library LINCS L1000 Chem Pert

Set type: genes differentially expressed after treatment with a drug or compound
Resource: https://clue.io/

Up-regulated or higher (98):
CCNG2, CAPG, DUSP10, VNN1, WFDC2, LGALS1, BNIP3L, PHGDH, SYT17, AOC1, CAPN3, LGALS3, AGR2, DNAJC12, RAB31, TBC1D8B, SYBU, YPEL5, OBSL1, ARMCX1, BTG1, RPS27L, KDELR3, HMGN3, SULT1C2,
VCAM1, MAOB, TRIM2, SGK1, ARMCX6, SOX4, SNHG32, RGS1, WDTC1, PLA1A, TPP1, SULT1A1, BEX1, POLG2, SQSTM1, TRIM22, CX3CL1, KLHL24, GAA, CXCL14, MINDY1, SH3BGRL, GLRX, CPS1, DAB2,
AAMDC, HLA-E, CST3, PIK3IP1, MVP, VAT1, USH1C, CTSA, SPATA20, NPC2, SH3YL1, PIGB, PERP, TUBA1A, C2CD5, IDS, TFF1, LIMA1, ACBD3, CAMK2N1, BAZ2B, ARMCX3, CRELD2, WIPI1, NR3C1,
IRF9, NUPR1, TCTA, GSN, ERBB3, TOX, FTH1, SEL1L3, SLC3A1, FOXO4, DEPTOR, PBLD, RETREG1, CEP350, TTC3, HNMT, GNAS, C14orf132, GOLPH3L, ERBB2, UCP2, SCPEP1, ATP9A

Down-regulated or lower (76):
RPP40, GRPEL1, ASNS, HSPD1, RFC3, ODC1, SLN, CCT5, PLK1, GINS2, UBE2S, CSE1L, DDX10, RRP15, NAMPT, PSMD8, NOLC1, EIF1AX, EMP1, DKK1, YWHAE, EZH2, AUTS2, ID1, NOP56,
MMP7, PAICS, NOC3L, ADM, TRIP13, FN1, KLK6, GRWD1, LPAR1, SLBP, PNO1, CKS1B, ALDH1A3, ARPP19, FEN1, DNAJC9, STOML2, DTL, RRS1, POLR2I, COL6A2, PUM3, ENDOD1, HSPH1, MCM2,
MCM10, POLE2, SRSF7, PLA2G2A, FABP5, RIOX2, MCM3, MCM6, MELK, CDK1, MYC, NME1, PUS7, DUSP6, HSPA8, FOSL1, CENPU, CCDC86, ABCE1, SRP72, TSPAN4, SRM, TUBB2A, CTPS1, NOP16,
CXCL8
